Silenced gene: LYRM1
Species: Homo sapiens
Database: CM4AI KOLF21J CRISPRi Gene Perturbation Atlas, Harmonizome

Up-regulated genes (221):
SOST, CRYBA4, STPG2, EOMES, MARCOL, NEUROD4, CTXND1, GPR68, CAV2, PGBDF, SHC3, ITIH4, OR6J1, KIAA1191, YWHAZ, IL4I1, GRAPL, MST1, SLC17A1, H2AC6, OAZ3, TEX101, HAMP, GIPC3, ZNF394,
ACOX2, PODNL1, SCRT2, DCST1, SDHD, NFATC4, SLC39A1, ATOH1, RRAD, GPI, CLEC4C, CELA2A, GATA2, C19orf38, THTPA, DENND10, CCR9, SNAI2, TEX48, MMP20, EXOC1L, ARHGAP40, CALR, ABCB1, MYOM2,
CEACAM8, TECRL, C3AR1, NT5DC4, ANKRD30B, ASCL3, PCSK5, TEX12, CXCL3, SH3TC2, PTGFR, PCDHA8, NANOGNB, CELF3, NOTO, MDH2, FHAD1, NKX6-2, TRPM1, SMOC1, VPS72, KCNS1, QRFP, SEL1L2, GPR75,
RAB36, EBF4, CYP3A4, ATP5MF, PCGF3, TTC21B, SLC25A31, FGD1, RIMBP2, TOMT, PVRIG, TIGD3, PTAFR, CATSPERH, LRRC26, CDS1, HJV, HASPIN, CARNS1, EPPIN, PLLP, RPLP1, L2HGDH, CD3G, RFPL3,
VPREB3, SLC6A13, FITM1, ARHGAP1, SYTL5, OR52N2, HS3ST6, MRPS16, SPMIP1, PFKFB1, CD180, LPO, GTSF1, MLEC, C1orf167, ARX, STOML2, KLK4, AQP1, RAET1L, NLRP3, CARD18, HCLS1, LCNL1, ADPRHL1,
CCDC86, TGM4, TMEM191B, SLC4A1, SAA2, THAP10, ENPP6, TPPP3, ILF3, S100G, LY6G6D, PDZD2, SIMC1, CNTN5, CCL27, SP7, TIMP3, RDH16, NPFF, SEMA6D, SAMD4A, NPAP1, OSR2, RIN1, ZBED11,
H3-7, CH25H, MLN, LIMD2, JHY, ZCCHC12, ODAPH, GALNTL5, SPMIP11, CLDN6, MAGEA12, ARMC12, CDC20B, PKP4, IL5, OAS3, OXER1, PCDHGA12, WFDC1, UROC1, SLC9A9, NKX2-6, ANGPTL6, RPS4X, GALR3,
ATP1A2, PLIN1, PCDHB6, ARL4A, IL21R, CCDC87, CAPN14, NOX3, SIX2, AMBP, HSPB6, SLC6A18, SMIM32, MRPL13, DRD3, CHI3L1, OR13H1, TSPYL6, GPR22, CTSF, AANAT, CER1, CLEC12A, TYR, TEX19,
RPL36, NRROS, KHDC3L, COX4I2, TAS2R50, CD8B, MAK16, ATF2, CLCNKA, LPIN2, OR2A14, SYCE3, KRT86, DNAAF1, GPR83, GRM6, PLA2G2A, ITGAM, PSD2, ARHGAP15, SMLR1
